Set: BRD-K03736784_-666_A375_6.0_h_10.0_um
Species: Homo sapiens
Database: Harmonizome dataset LINCS L1000 CMAP Signatures of Differentially Expressed Genes for Small Molecules
Set type: small molecule perturbation
Association: gene-small molecule associations by differential expression of gene following small molecule perturbation
Measurement: gene expression by L1000 assay

Increased expression (90):
- 1060P11.3
- ADA2 (adenosine deaminase 2)
- ADAMTS1 (ADAM metallopeptidase with thrombospondin type 1 motif 1)
- AHI1 (Abelson helper integration site 1)
- APOC1 (apolipoprotein C1)
- APPBP2 (amyloid beta precursor protein binding protein 2)
- ARC (activity regulated cytoskeleton associated protein)
- ATP2B1 (ATPase plasma membrane Ca2+ transporting 1)
- BLNK (B cell linker)
- C1S (complement C1s)
- C5AR1 (complement C5a receptor 1)
- CDC42BPA (CDC42 binding protein kinase alpha)
- CDKN1A (cyclin dependent kinase inhibitor 1A)
- CFB (complement factor B)
- CLU (clusterin)
- CNOT4 (CCR4-NOT transcription complex subunit 4)
- COL1A1 (collagen type I alpha 1 chain)
- CTH (cystathionine gamma-lyase)
- DCN (decorin)
- DDIT4 (DNA damage inducible transcript 4)
- DNAJB1 (DnaJ heat shock protein family (Hsp40) member B1)
- DNAJB4 (DnaJ heat shock protein family (Hsp40) member B4)
- DNAJB9 (DnaJ heat shock protein family (Hsp40) member B9)
- DNTT (DNA nucleotidylexotransferase)
- EGR1 (early growth response 1)
- EIF1 (eukaryotic translation initiation factor 1)
- EPAS1 (endothelial PAS domain protein 1)
- ESR1 (estrogen receptor 1)
- FOSB (FosB proto-oncogene, AP-1 transcription factor subunit)
- FOXG1 (forkhead box G1)
- GADD45A (growth arrest and DNA damage inducible alpha)
- GSE1 (Gse1 coiled-coil protein)
- H2BC12 (H2B clustered histone 12)
- H2BC12L (H2B clustered histone 12 like)
- HERPUD1 (homocysteine inducible ER protein with ubiquitin like domain 1)
- HGF (hepatocyte growth factor)
- HIVEP2 (HIVEP zinc finger 2)
- HMGCS1 (3-hydroxy-3-methylglutaryl-CoA synthase 1)
- HMOX1 (heme oxygenase 1)
- HSPA6 (heat shock protein family A (Hsp70) member 6)
- HSPH1 (heat shock protein family H (Hsp110) member 1)
- IFI30 (IFI30 lysosomal thiol reductase)
- IFITM1 (interferon induced transmembrane protein 1)
- IFRD1 (interferon related developmental regulator 1)
- IGKC (immunoglobulin kappa constant)
- IGKV1-5 (immunoglobulin kappa variable 1-5)
- IGL (immunoglobulin lambda locus)
- JCHAIN (joining chain of multimeric IgA and IgM)
- JUN (Jun proto-oncogene, AP-1 transcription factor subunit)
- JUNB (JunB proto-oncogene, AP-1 transcription factor subunit)
- KLF4 (KLF transcription factor 4)
- KRT23 (keratin 23)
- LOC100505650
- LRIF1 (ligand dependent nuclear receptor interacting factor 1)
- MAFB (MAF bZIP transcription factor B)
- MAP1LC3B (microtubule associated protein 1 light chain 3 beta)
- MEG3 (maternally expressed 3)
- MEIS2 (Meis homeobox 2)
- MFAP3L (microfibril associated protein 3 like)
- MMP9 (matrix metallopeptidase 9)
- MUC5B (mucin 5B, oligomeric mucus/gel-forming)
- NCOA3 (nuclear receptor coactivator 3)
- NELL2 (neural EGFL like 2)
- ODC1 (ornithine decarboxylase 1)
- OGA (O-GlcNAcase)
- PCF11 (PCF11 cleavage and polyadenylation factor subunit)
- PMAIP1 (phorbol-12-myristate-13-acetate-induced protein 1)
- PPP1R15A (protein phosphatase 1 regulatory subunit 15A)
- PRKCB (protein kinase C beta)
- PSAT1 (phosphoserine aminotransferase 1)
- ROBO1 (roundabout guidance receptor 1)
- RUBCNL (rubicon like autophagy enhancer)
- SERPINF1 (serpin family F member 1)
- SERPING1 (serpin family G member 1)
- SFN (stratifin)
- SLC2A3 (solute carrier family 2 member 3)
- SLC30A1 (solute carrier family 30 member 1)
- SLC7A11 (solute carrier family 7 member 11)
- SPON1 (spondin 1)
- SRGN (serglycin)
- TFPI2 (tissue factor pathway inhibitor 2)
- TRIB3 (tribbles pseudokinase 3)
- TSPAN7 (tetraspanin 7)
- TXNL4B (thioredoxin like 4B)
- WIF1 (Wnt inhibitory factor 1)
- XBP1 (X-box binding protein 1)
- XIST (X inactive specific transcript)
- YPEL5 (yippee like 5)
- ZC3HAV1 (zinc finger CCCH-type containing, antiviral 1)
- ZFP36 (ZFP36 zinc finger CCCH-type)

Decreased expression (63):
- EXOSC4 (exosome component 4)
- B3GNT1
- MBP (myelin basic protein)
- HOXA5 (homeobox A5)
- TNS3 (tensin 3)
- KRT18 (keratin 18)
- SCAND1 (SCAN domain containing 1)
- ARPP19 (cAMP regulated phosphoprotein 19)
- TMEM185B (transmembrane protein 185B)
- PSRC1 (proline and serine rich coiled-coil 1)
- GSTM3 (glutathione S-transferase mu 3)
- KDM5D (lysine demethylase 5D)
- CDC25B (cell division cycle 25B)
- DUOX2 (dual oxidase 2)
- DDX3Y (DEAD-box helicase 3 Y-linked)
- IGF1R (insulin like growth factor 1 receptor)
- KHNYN (KH and NYN domain containing)
- RPP25 (ribonuclease P/MRP subunit p25)
- MYBPC1 (myosin binding protein C1)
- CCDC85B (coiled-coil domain containing 85B)
- ENPP4 (ectonucleotide pyrophosphatase/phosphodiesterase 4)
- ERBB3 (erb-b2 receptor tyrosine kinase 3)
- HOXA10 (homeobox A10)
- CD59 (CD59 molecule (CD59 blood group))
- KRT14 (keratin 14)
- SF1 (splicing factor 1)
- SYNM (synemin)
- ACP6 (acid phosphatase 6, lysophosphatidic)
- NAV2 (neuron navigator 2)
- IMP3 (IMP U3 small nucleolar ribonucleoprotein 3)
- EPB41L4B (erythrocyte membrane protein band 4.1 like 4B)
- ITGA6 (integrin subunit alpha 6)
- KANK1 (KN motif and ankyrin repeat domains 1)
- KLHL9 (kelch like family member 9)
- TMEM223 (transmembrane protein 223)
- DUSP4 (dual specificity phosphatase 4)
- TSPYL5 (TSPY like 5)
- BTBD3 (BTB domain containing 3)
- ANGPT1 (angiopoietin 1)
- TNFRSF21 (TNF receptor superfamily member 21)
- MX2 (MX dynamin like GTPase 2)
- RRAGA (Ras related GTP binding A)
- PLIN2 (perilipin 2)
- PRSS23 (serine protease 23)
- BDH1 (3-hydroxybutyrate dehydrogenase 1)
- TBC1D16 (TBC1 domain family member 16)
- TIMM9 (translocase of inner mitochondrial membrane 9)
- BOP1 (BOP1 ribosomal biogenesis factor)
- DDX17 (DEAD-box helicase 17)
- NRIP1 (nuclear receptor interacting protein 1)
- SORD (sorbitol dehydrogenase)
- AREG (amphiregulin)
- SLC16A3 (solute carrier family 16 member 3)
- CDC42EP3 (CDC42 effector protein 3)
- NPY (neuropeptide Y)
- CCND1 (cyclin D1)
- ASPH (aspartate beta-hydroxylase)
- HPGD (15-hydroxyprostaglandin dehydrogenase)
- SPRY2 (sprouty RTK signaling antagonist 2)
- HOXB6 (homeobox B6)
- EIF1AY (eukaryotic translation initiation factor 1A Y-linked)
- PUF60 (poly(U) binding splicing factor 60)
- FEN1 (flap structure-specific endonuclease 1)
